# GSE48812 8 V 10 SULFORAPHANE HUMAN

Organism: Homo sapiens
Source: Enrichr library RummaGEO DrugPerturbations 2025
Set type: genes differentially expressed after treatment with a drug or compound
Resource: https://rummageo.com/

Up-regulated or higher (962):
AAR2 ABCA3 ABCC4 ABCF1 ABCF3 ABHD10 ABHD6 ABI2 ABI3BP ABLIM3 ACTR10 ADAM12 ADAMTS16 ADAMTS3 ADAMTSL3 ADGRE5 ADGRL1 ADO ADPRHL1 AFAP1 AFG3L2 AFMID AGAP1 AGO2 AHSA1
AK1 AK4 AKAP12 AKR1B10 AKR1C3 AKT3 ALAS1 ALCAM ALDH3A1 ALDH3B1 AMH ANAPC5 ANKRD13C ANKRD40 ANKRD46 ANXA11 ANXA7 AP1S2 AP3M1 AP5M1 APBB1 APLN APOOL ARCN1 ARF4
ARFGEF2 ARHGAP11A ARHGAP27 ARHGAP28 ARHGAP39 ARID4A ARIH2 ARMC7 ARPP21 ASAH2B ASAP1 ASPH ASRGL1 ASXL1 ATAD2 ATG12 ATG16L1 ATG4A ATOH8 ATP1B1 ATP2B1 ATP5PO ATP6AP1 ATP6V0E2 ATP6V1C1
ATP6V1D ATP8B2 AURKA AVPR1B AXL AZIN1 B3GALNT1 B3GALT6 B4GALT3 BACE1 BAG2 BAMBI BHLHE41 BIN1 BIRC5 BLTP3B BMP8B BNIP3 BRSK1 BTN2A1 BUB1 BUB1B BUD23 C11orf68 C1orf174
C2CD2 C2CD2L C2CD3 C3orf18 C8orf33 C8orf76 C8orf82 CABLES1 CABLES2 CALB1 CALU CAMK2G CASP2 CASTOR2 CBR3 CCDC32 CCDC47 CCDC86 CCDC9B CCND1 CCNH CCNY CCT3 CCT6A CD7
CD99L2 CDAN1 CDC25A CDC25B CDC27 CDC42BPA CDCA5 CDH11 CDH2 CDK1 CDK5 CDKN2C CDKN3 CDON CDR2L CENPB CENPL CENPX CEP104 CEP85 CERS2 CERS4 CFAP44 CFH CFL2
CGRRF1 CHCHD1 CHKA CHML CHN1 CHORDC1 CHPT1 CHRNA1 CIAO1 CIART CIP2A CISD1 CKAP5 CKS1B CLCF1 CLCN4 CLDN15 CLDN4 CLINT1 CLTC CLU CNIH1 COG1 COG2 COL13A1
COL6A1 COL6A3 COMMD3-BMI1 COQ8A CORO1C COX11 COX16 CPE CPNE1 CPT1C CREM CRTAP CSE1L CSTF2T CT45A10 CTSA CTSF CUL1 CUL2 CXCL8 CYB561 CYFIP2 CYRIB DAGLA DAGLB
DBF4B DBNDD1 DCAF1 DCAF13 DCAF4 DCAF5 DDAH1 DDHD1 DDIAS DDX10 DDX39A DDX41 DDX56 DEGS1 DENND2A DENND5A DENR DERL1 DFFB DGAT1 DGAT2 DGKD DGKE DHH DIABLO
DIO3 DIP2C DKK1 DLG5 DLGAP5 DNA2 DNAJA1 DNAJB4 DNAJB6 DNAJC11 DNAJC22 DNAJC9 DNM1 DNM2 DNPEP DOCK10 DPAGT1 DPF3 DPP4 DPY19L4 DSEL DUSP3 DYRK1A E2F1 ECD
EDIL3 EFR3B EFTUD2 EGLN1 EIF1AD EIF2AK1 EIF2S1 EIF3B EIF3E EIF3H EIF4EBP2 EIF5 ELF3 ELOVL2 EMC3 EMC7 EMILIN2 EML1 EMSY ENDOV ENPP1 ENPP4 EPB41L1 EPB41L3 EPDR1
EPHA5 EPHX1 ERCC2 ERCC6L ERGIC2 ERGIC3 ERH ERVK3-1 ETV1 EXD2 EXOC5 EXOC7 EXT1 FAM13B FAM168A FAM171A1 FAM171A2 FAM20C FAM216A FAM219A FAM43A FAM50A FAM91A1 FARSA FBXO34
FBXO45 FERMT2 FGFR1 FKBP1A FKBPL FLOT1 FMN2 FNBP1 FOSL1 FOXA1 FRMD3 FSTL1 FTH1 FTSJ3 FUNDC2 FUT8 FZD2 FZD8 GAB2 GALM GALNT15 GALNT2 GANAB GAS2L3 GATA2
GATC GBE1 GDF11 GDI1 GDPD5 GET3 GFUS GLP2R GLRX GMFB GNA12 GNAZ GNPNAT1 GOLM2 GOSR2 GPAT3 GPATCH8 GPC4 GPC6 GPD1L GPN3 GPR17 GPR176 GPR37 GPRASP2
GPRC5C GPT GRAMD1B GRB2 GREB1L GRSF1 GSPT2 GSTM3 GSTT1 GULP1 H2AC6 H2AZ2 H2BC11 H2BC5 HCCS HERC4 HHLA1 HID1 HINFP HIPK2 HJURP HLCS HLTF HMGXB3 HMOX1
HOXA10 HOXA13 HOXB13 HOXC13 HPCAL1 HS3ST5 HSPA2 HSPD1 HSPH1 HYLS1 ICAM3 ICMT ID2 IDH3A IDH3B IFIT2 IFNAR1 IGFBP4 IL13RA1 IL6R IL7R IMPA1 INSR INTS11 IP6K1
IPMK IQSEC1 IQSEC2 ISG15 ITGA1 ITGB2 ITGBL1 ITK ITM2C JKAMP JMJD6 KANK2 KANSL3 KANTR KAT2B KAT6B KBTBD11 KCNAB2 KCNC3 KCNMA1 KCTD2 KDELR2 KDM2A KDM3A KIAA0586
KIAA1549 KIF18B KIF4A KLF10 KLHL20 KNSTRN KPNB1 KRI1 KRT80 KTN1 L2HGDH L3HYPDH LACTB2 LCLAT1 LDLR LGR5 LHX2 LIFR LIMS2 LMAN1 LMBRD2 LMO7 LOXL1 LPCAT1 LPIN2
LRP12 LRR1 LRRC20 LRRC58 LRRC8E LRRK1 LSG1 LSM11 LTBP1 LYRM7 MACIR MADD MAF1 MAFG MAGT1 MALSU1 MANEAL MAP1B MAP3K14 MAP3K3 MAP4K2 MAPKAPK2 MARCHF4 MARCKSL1 MATN2
MAX MBNL1 MBTPS2 MCOLN1 MECP2 MED13L MED21 MED6 METTL13 MFSD12 MIMS1 MLEC MLPH MMP1 MMP16 MPRIP MRGBP MRPL49 MRPL55 MRPS23 MRPS5 MSRB3 MTARC1 MTBP MTCH1
MTCL1 MTDH MTERF1 MTFR1L MUC13 MUC2 MUC5AC MYBL1 MYCBP2 MYEOV MYO7B MYPN NAA25 NAA30 NAA50 NAP1L3 NAT8 NCAPD3 NCAPG2 NCEH1 NDC1 NDST2 NDUFB4 NDUFV2 NECTIN3
NEFL NEK2 NEMP1 NES NGEF NGLY1 NHERF2 NIPA1 NKIRAS1 NLGN2 NME1 NMNAT3 NOL11 NOSIP NOVA1 NPAS3 NPEPPS NPRL2 NQO1 NR2F1 NRDC NRP1 NSF NSUN2 NUDCD1
NUDCD3 NUP210 NUP85 NXPE3 OAF OIP5 OLFML2B ONECUT3 OR2W3 ORAI2 OSBPL1A OSGIN2 OTULINL OXTR P4HA1 P4HTM PABPC5 PAICS PALM3 PALS1 PAPSS2 PARD3 PARG PARP1 PAX6
PCDH10 PCDHGB5 PCNX4 PCYOX1L PDE1C PDE8A PDHA1 PDK2 PEG10 PEX19 PEX6 PFKFB2 PFKFB3 PFKFB4 PGBD1 PGM1 PGM5 PHB1 PHKA1 PI4KB PIGC PIGH PIK3C2B PIP4K2A PIP4P2
PIR PKIA PKN1 PKN2 PLAAT3 PLCB4 PLCE1 PLCL2 PLEKHA6 PLEKHA7 PLOD1 PLOD2 PLPP3 PNMA1 PODXL POFUT1 POFUT2 POGK POGLUT3 POLE2 POLR1B POLR2B POLR3A POLR3F POLR3G
POLR3K PPARG PPFIA3 PPIF PPIP5K2 PPME1 PPP1CC PPP1R16A PPP1R9A PPP2R5E PPP6R1 PPP6R3 PRADC1 PRCP PRDX5 PRELID3B PREX1 PRKAA2 PRKACB PRKCA PRKCSH PRPF6 PRR11 PRUNE1 PSEN1
PSEN2 PSMA3 PSMC2 PSMC5 PSMD14 PTDSS1 PTGER2 PTPRH PTPRJ PTPRM PTPRS PXMP2 QTRT2 RAB30 RAB5IF RAD21 RAD54B RASA3 RASSF3 RASSF8 RBBP5 RBP4 RDH10 RDX RECQL4
RELT RHOBTB3 RHOF RINT1 RIOX1 RNASE7 RNASEH2C RNF114 RNF121 RNF138 RNF144A RNF26 RNMT RORA RPE65 RPS6KA6 RPS6KB1 RRP15 RRP1B RRP9 RTKN2 RTN3 RUFY2 RUMY1 SAMD12
SAMD8 SAR1A SCAMP3 SCAMP5 SCCPDH SCGB3A2 SCML2 SCN8A SDF4 SDHAF2 SDHD SEC14L1 SEC24C SECTM1 SEH1L SENP2 SEPTIN5 SEPTIN6 SERPIND1 SERTAD2 SFMBT1 SFMBT2 SGSH SH3BP5L SH3KBP1
SH3RF3 SHISA3 SIDT1 SIK2 SIM2 SIRT1 SIX2 SIX4 SLC1A1 SLC22A5 SLC25A19 SLC25A20 SLC25A39 SLC25A42 SLC26A11 SLC35B1 SLC35B4 SLC35E1 SLC35E2B SLC35F2 SLC35F3 SLC39A7 SLC39A9 SLC41A2 SLC4A2
SLC4A4 SLC5A3 SLC6A6 SLIT2 SLTM SMAP2 SMARCA1 SMCHD1 SMCO4 SMG8 SMKR1 SNAP47 SNAPC1 SNPH SNTB1 SNX21 SOCS4 SOD1 SPAG9 SPATC1L SPINDOC SPOCK3 SPRING1 SRGN SRP14
SRP68 SRPRA SRXN1 SS18L1 SSU72 ST3GAL1 ST3GAL4 ST6GAL2 STARD7 STEEP1 STIL STIP1 STK38 STS STYX SUCLG1 SUCO SUDS3 SUMO2 SUPT4H1 SUPV3L1 SYNJ2 SYT16 SYT9 TACC1
TACR1 TAF2 TATDN2 TBC1D10C TBC1D31 TBKBP1 TBL1X TBL2 TBX3 TBXAS1 TCF15 TEAD2 TENT5A TERF1 TFAM TFF1 TFF2 TFPI TFRC TGFB2 THEM6 TIMCC TIMP2 TLK2 TM9SF4
TMEM106C TMEM120B TMEM167A TMEM185B TMEM209 TMEM254 TMEM263 TMEM39A TMEM45A TMEM63A TMEM64 TMEM65 TMEM9 TMPRSS15 TMPRSS4 TMTC1 TMX1 TMX2 TNFAIP2 TNFRSF11A TNIK TNNT1 TNPO1 TNRC6C TNS3
TOMM34 TOX4 TPD52 TPGS1 TPX2 TRAIP TRAM1 TRAPPC4 TRIM58 TRIM69 TRMT61A TRMU TROAP TRPM2 TSNAX TSPAN15 TSPAN3 TSPYL5 TTC3 TTC7B TTLL11 TTYH2 TWSG1 TXLNB TXNRD1
TYMS TYRO3 TYSND1 UBE2C UBE2E3 UBE2M UBE2O UBE2Q1 UBE2QL1 UBE2Z UBQLN4 UBR3 UBR5 UBTF UCP2 UGDH UGT8 UHMK1 UNC119B UQCC6 USP12 USP19 USP35 USP54 VAMP7
VCF1 VCL VDAC2 VEZF1 VIRMA VPS39 VRK1 VRK3 VSIG10 VTI1B WASHC2A WDHD1 WDR89 WHRN WNK4 WNT5A WNT9A WSCD1 YIPF6 YOD1 ZBTB1 ZBTB10 ZBTB44 ZC3H12C ZCCHC24
ZEB1 ZFHX4 ZFTA ZFTRAF1 ZFYVE26 ZMIZ1 ZMPSTE24 ZNF121 ZNF138 ZNF160 ZNF175 ZNF248 ZNF26 ZNF273 ZNF276 ZNF317 ZNF331 ZNF346 ZNF473 ZNF496 ZNF519 ZNF544 ZNF584 ZNF623 ZNF652
ZNF672 ZNF699 ZNF7 ZNF71 ZNF761 ZNF776 ZNF778 ZNF791 ZNF823 ZNF92 ZSWIM8 ZWINT

Down-regulated or lower (1623):
AARS1, ABAT, ABCA1, ABHD17C, ABI1, ABL1, ABLIM1, ABRACL, ABTB3, ACAD11, ACAD9, ACBD6, ACSS2, ACTR1B, ACY1, ADAM10, ADAM17, ADAM28, ADAM8, ADAM9, ADAMTSL4, ADD1, ADD3, ADGRF4, ADGRG1,
ADIPOR2, ADTRP, AFAP1L1, AFAP1L2, AFDN, AFF4, AGTRAP, AHCY, AHNAK, AHNAK2, AIG1, AKAP11, AKNA, AKR1A1, AKR1B1, AKR7A2, ALDH16A1, ALDH1L2, ALDH2, ALDH4A1, ALDH7A1, ALOX15B, ALPK1, AMIGO2, AMOTL1,
AMOTL2, ANAPC15, ANAPC16, ANKRD11, ANKRD13B, ANKRD22, ANKRD27, ANKRD6, ANKRD65, ANO4, ANO6, ANTXR2, ANXA1, ANXA2, ANXA3, ANXA4, ANXA8L1, AOPEP, AP1G2, AP1M2, AP2B1, AP2S1, AP3B1, AP3D1, AP4E1,
APBB2, APOBEC3F, APOL1, APOL6, APP, APTX, AQP3, ARAP1, AREG, ARF6, ARHGAP1, ARHGAP10, ARHGAP21, ARHGAP23, ARHGAP32, ARHGAP44, ARHGAP8, ARHGEF1, ARHGEF16, ARHGEF17, ARHGEF2, ARHGEF28, ARHGEF4, ARHGEF5, ARIH1,
ARK2N, ARL15, ARL3, ARL4C, ARL4D, ARL6IP5, ARL8A, ARMCX1, ARMCX2, ARPC2, ARRDC1, ARSA, ARSJ, ARVCF, ASAP2, ASB1, ASB13, ASCC2, ASCC3, ASL, ASMTL, ATF4, ATF6B, ATF7, ATG5,
ATOSB, ATP10D, ATP12A, ATP2B4, ATP2C2, ATP5F1C, ATP6V0A1, ATP6V1G1, ATP6V1H, AUTS2, AVPI1, B3GALNT2, B3GNT5, B3GNT8, B4GALT1, BABAM2, BACC1, BAIAP2, BAIAP2L1, BAK1, BARX2, BBS7, BCAM, BCAT1, BCKDHA,
BCL3, BCS1L, BDKRB2, BECN1, BFAR, BHLHE40, BICD2, BLACAT1, BLMH, BLOC1S2, BMAL1, BMP1, BNC1, BNIP2, BRINP1, BRIP1, BSG, BTBD10, BTBD19, BTG3, BTN3A2, C10orf95, C14orf132, C1orf116, C1orf21,
C1QBP, C3, C6orf132, CA12, CAB39, CACNB1, CALM3, CAMTA2, CAP1, CAPN1, CAPN2, CAPN6, CAPNS1, CAPNS2, CARD10, CARD16, CARS1, CARS2, CASP10, CASP3, CASZ1, CAV2, CAVIN1, CAVIN3, CBR4,
CCBE1, CCDC120, CCDC186, CCDC25, CCN6, CCNC, CCND2, CCNG2, CCNI, CCSER2, CD109, CD163L1, CD24, CD274, CD2AP, CD44, CD59, CD74, CD82, CD9, CDA, CDC16, CDC37L1, CDC42BPG, CDC42SE1,
CDC42SE2, CDC50B, CDC73, CDH13, CDH15, CDH4, CDHR1, CDK17, CDK6, CDK7, CDKN2B, CDPF1, CEACAM1, CEACAM19, CEBPG, CELSR1, CELSR2, CEP120, CEP170B, CEP89, CERCAM, CES2, CFAP251, CFAP97, CFH,
CHAC1, CHAMP1, CHCHD5, CHD3, CHD7, CHEK2, CHRNB1, CHST15, CHST3, CIB1, CIC, CKMT1A, CKMT1B, CLASP1, CLDN1, CLDN7, CLIC1, CLIP4, CLMB, CLMN, CLSTN1, CMIP, CMTM3, CMTM4, CNDP2,
CNKSR1, CNN2, CNOT1, CNOT12, CNOT6L, CNOT7, COBLL1, COG4, COG5, COL16A1, COL17A1, COL1A1, COL22A1, COL4A1, COL4A2, COL4A5, COL4A6, COL8A2, COMT, COPG2, COQ4, CORO1A, CORO2A, CPA4, CRCT1,
CRKL, CRYAB, CRYBG1, CSNK1E, CSNK1G2, CSNK1G3, CSNK2A2, CSRP1, CTBP2, CTDSP2, CTDSPL, CTIF, CTNNA1, CTNNB1, CTNNBIP1, CTNND1, CTSB, CTSD, CTSH, CTTNBP2NL, CWH43, CXADR, CXCL11, CXCL16, CXCL17,
CYB5B, CYLD, CYP11A1, CYP24A1, CYP27B1, CYP2S1, CYP4F11, CYP51A1, CYRIA, CYSTM1, DAB2IP, DAPP1, DAZAP1, DAZAP2, DBNDD2, DCTN1, DCTN2, DDB2, DDHD2, DDIT4, DDR1, DDX39B, DECR2, DEF8, DENND10,
DENND2C, DENND4C, DERA, DGKA, DGLUCY, DHRS1, DHTKD1, DHX58, DKK2, DKK3, DLC1, DLK2, DLL1, DLST, DMKN, DNAAF9, DNAJB12, DNAJC10, DNAJC15, DNM1L, DNMBP, DOCK6, DOCK9, DPEP2, DPP3,
DRAM2, DSC3, DSCAM, DSE, DSG2, DSPP, DTX4, DUOX1, DUOXA1, DUSP10, DUSP14, DUSP18, DUSP6, DYNC1I2, DYRK1B, DZIP1, E2F4, EBNA1BP2, ECHDC1, ECPAS, EDAR, EDEM1, EEF1A1, EEF1G, EEF2,
EFEMP1, EFL1, EFNB1, EFNB2, EGFL7, EGFR, EGR1, EHBP1, EHD2, EHF, EIF3D, EIF3F, EIF3L, EIF4B, EIF4EBP1, ELL2, ELMO3, ELOF1, ELOVL1, ELOVL7, EMB, EML2, EMP1, ENTPD3, EPGN,
EPHA1, EPS15, EPS8L1, EPS8L2, ERAP2, ERBB2, ERC1, ERC2, ERCC1, ERCC5, ERLIN1, ERMP1, ESRP1, ESRP2, ESX1, ETF1, ETFA, ETHE1, ETS1, ETV6, EVPLL, EXOC6B, EXT2, EYA2, EZR,
F11R, F3, FA2H, FAF1, FAM110C, FAM120A, FAM120B, FAM135A, FAM169A, FAM181B, FAM53B, FANCF, FASN, FAT1, FBLIM1, FBLN1, FBXL4, FBXL5, FBXO11, FBXO22, FBXO32, FCHO2, FCSK, FDFT1, FDPS,
FEM1B, FER, FERMT1, FGD4, FGD6, FGFR2, FGFR3, FHDC1, FHIP1A, FIBIN, FILIP1L, FKBP10, FKBP1B, FKBP5, FLII, FLNB, FLOT2, FLRT2, FLRT3, FLYWCH1, FMNL2, FMNL3, FOLR3, FOS, FOSL2,
FOXC1, FOXN2, FOXO1, FOXO3, FOXQ1, FPGS, FRAS1, FRK, FRMD4A, FRMD4B, FRYL, FST, FTO, FUBP1, FUOM, FURIN, FUT1, FUT3, FXYD3, FYN, FZD6, FZD7, FZR1, G0S2, GAK,
GALC, GALNT14, GALNT3, GALT, GANC, GAPDH, GAREM1, GARS1, GAS6, GCNT1, GDI2, GGA1, GGACT, GJA1, GJB2, GJB3, GJB4, GJB5, GJB6, GK, GLB1, GLB1L3, GLG1, GLMN, GLUL,
GM2A, GNAI3, GNAL, GNAQ, GNG12, GOLT1A, GOPC, GPBP1L1, GPCPD1, GPR137B, GPR87, GPSM2, GPT2, GPX1, GPX2, GPX3, GRAMD4, GRB14, GRB7, GRHL1, GRHL2, GRHL3, GRHPR, GRID1, GRK3,
GSDME, GSK3B, GSN, GSTCD, GSTO1, GSTO2, GSTP1, GTF2H3, GTF3C6, GTPBP4, GUF1, H6PD, HACD4, HAPLN3, HAPSTR1, HAS3, HEBP2, HEG1, HEPHL1, HERC3, HES2, HFE, HIF1A, HIKESHI, HIVEP1,
HIVEP2, HLA-C, HMCES, HNRNPC, HOMER1, HOMER2, HOMER3, HOMEZ, HOOK3, HOXA1, HOXB9, HOXD10, HOXD11, HOXD8, HOXD9, HPS1, HRAS, HRNR, HSPA4L, HSPG2, HTR7, HTRA1, HYCC1, IARS1, IBTK,
IDH1, IER5, IFFO2, IFI16, IFITM3, IFNGR1, IFNGR2, IGF1R, IGF2BP2, IGF2R, IGFBP2, IGFBP7, IGSF3, IGSF9, IKBKB, IKZF2, IL17RE, IL1B, IL1RAP, IL1RN, IL20RB, IL33, IL4R, IMMT, IMPACT,
INAVA, INHBA, INKA1, INPP4B, INVS, IPO11, IQGAP1, IRAK1BP1, IRAK3, IRF2BP2, IRF6, IRS2, IRX3, IRX4, IRX5, IST1, ITFG1, ITFG2, ITGA2, ITGA3, ITGA5, ITGA6, ITGAV, ITGB4, ITGB5,
ITGB6, ITGB8, ITM2B, ITPKC, ITPR3, ITPRID2, ITPRIP, IVL, IVNS1ABP, JAG1, JAG2, JAK1, JARID2, JDP2, JOSD1, JUND, JUP, KAT2A, KATNA1, KCNH8, KCNK6, KCNQ5, KCTD11, KCTD12, KDELR2,
KDF1, KDM1B, KDM4C, KDM5D, KDM6B, KIAA0040, KIAA0753, KIAA0930, KIAA1217, KIAA1671, KIF13A, KIF13B, KIFAP3, KLC3, KLF13, KLF3, KLF4, KLF6, KLF7, KLF8, KLHDC7B, KLHL12, KLHL2, KLHL29, KLK10,
KLK13, KLK5, KLK6, KLK8, KLK9, KREMEN1, KRT15, KRT16, KRT18, KRT19, KRT6A, KRT6B, KRT7, KRT76, KRT78, KRT8, KRTCAP3, KYAT3, LAD1, LAMA1, LAMA4, LAMC1, LAMC2, LAPTM5, LARP1B,
LARP4B, LATS1, LDAF1, LDB2, LFNG, LGALS3BP, LGALS9C, LHPP, LIAS, LIMA1, LIMK2, LIN9, LIPE, LIPG, LITAF, LLGL1, LMBRD1, LNX2, LOC102724428, LONRF1, LPAR3, LPCAT2, LRAT, LRBA, LRIG1,
LRIG3, LRRC49, LRRC8A, LRRC8C, LRSAM1, LSM14A, LSR, LTA4H, LTBP3, LTBP4, LURAP1, LUZP1, LYN, LYPD3, LYPLA1, LYST, LZTS1, M6PR, MAB21L1, MACC1, MAF, MAN2A1, MAOA, MAP10, MAP1LC3B,
MAP3K5, MAP7, MAP7D3, MAPK13, MAPK6, MAPK8, MARF1, MARK3, MARK4, MARVELD1, MARVELD2, MARVELD3, MAST4, MBD1, MBNL2, MBNL3, MCC, MCL1, MCMBP, MCPH1, MCU, MDM2, MEAK7, MED15, MED22,
MEIS1, METAP1, METAP2, MEX3C, MFAP2, MFGE8, MFHAS1, MFSD2A, MFSD6, MGMT, MICAL2, MICALL1, MID1IP1, MIDN, MIER1, MINDY2, MINK1, MIPEP, MISP, MKNK2, MLF2, MLLT10, MLLT3, MLLT6, MMAB,
MMACHC, MMP14, MMP15, MMS19, MMUT, MN1, MOB3A, MOB3B, MPG, MPP7, MPZL2, MRC2, MRFAP1, MRGPRX3, MRPL15, MRPL30, MRPS10, MSL1, MSLN, MSRB2, MTHFD1L, MTHFD2, MTMR9, MTO1, MTSS1,
MTURN, MTUS1, MVP, MXD1, MXRA5, MYC, MYH9, MYL12B, MYO10, MYO18A, MYO1B, MYO1D, MYO1E, MYO5B, MYO6, N4BP1, NAB1, NAB2, NAE1, NANOS1, NBAS, NBR1, NCAPG, NCKAP5L, NCOA7,
NCS1, NDE1, NDEL1, NDFIP2, NDN, NECTIN1, NECTIN2, NEDD9, NEK1, NEO1, NFE2L2, NFIL3, NFKB1, NFKBIA, NHLH2, NHSL1, NIBAN1, NIBAN2, NIPAL1, NIPAL2, NIPAL4, NIPSNAP3A, NKX1-2, NLGN4Y, NLN,
NLRC5, NLRP1, NOLC1, NOP53, NOTCH1, NOTCH3, NPC2, NPDC1, NPM3, NPTN, NR3C1, NRARP, NRAS, NRCAM, NRG1, NRP2, NSMAF, NSMCE1, NT5E, NTM, NUAK2, NUDT18, NUDT4, NUDT9, NXN,
OAT, OCIAD1, OCIAD2, ODF2, OPTN, ORAI3, ORMDL2, OSTF1, OTUD1, PABPC4, PACSIN2, PAFAH1B1, PALB2, PALLD, PALM2AKAP2, PAPPA, PAPSS1, PAQR7, PARD6G, PARP6, PARP8, PATJ, PAX8, PCCB, PCDH1,
PCDH7, PCED1B, PCMTD1, PCSK9, PDCD1LG2, PDCD6, PDE4DIP, PDGFA, PDGFC, PDLIM1, PDLIM4, PDLIM5, PDPN, PDS5A, PELI1, PEMT, PER1, PER2, PERP, PFKP, PFN1, PFN2, PGF, PGM2, PHB2,
PHEX, PHF11, PHGDH, PHKB, PHLDA1, PHLDB1, PHYHIPL, PI4K2A, PICALM, PIGO, PIGS, PIGV, PIK3C2G, PIK3R1, PINX1, PISD, PITRM1, PJA2, PKM, PKN1, PKP2, PKP3, PLA2G3, PLA2G4F, PLAT,
PLCB3, PLCD1, PLCH2, PLD2, PLD3, PLEK2, PLEKHA1, PLEKHG3, PLK2, PLK3, PLPP2, PLPP5, PLPP6, PLS1, PLSCR3, PLXDC2, PLXNA1, PLXNA2, PLXNB1, PLXNB2, PMPCA, PNKD, PNMA8A, POLL, POLR1D,
PPA2, PPFIBP1, PPL, PPM1J, PPP1CB, PPP1R13L, PPP1R14A, PPP1R14C, PPP1R7, PPP2R2A, PPP3CA, PPP4C, PPRC1, PRAF2, PRDM1, PRDM5, PRICKLE2, PRKCI, PRKCQ, PRNP, PROC, PROM2, PROSER1, PROSER2, PRPF38B,
PRPF40B, PRSS12, PRSS23, PRSS8, PRXL2A, PSAT1, PSMB8, PSME3IP1, PSTPIP2, PTAFR, PTAR1, PTBP3, PTEN, PTGFRN, PTGS1, PTGS2, PTHLH, PTK2B, PTK7, PTPN1, PTPN12, PTPN13, PTPN18, PTPN3, PTPN6,
PTPN9, PTPRE, PTPRF, PTPRK, PTPRU, PTPRZ1, PVR, PXYLP1, PYCARD, PYGB, PYM1, PYROXD1, QNG1, QPCTL, R3HDM2, R3HDM4, RAB11A, RAB11FIP1, RAB11FIP4, RAB14, RAB18, RAB25, RAB2A, RAB31, RAB38,
RAB3GAP1, RAB5C, RAB6A, RABGAP1, RABGGTA, RABL6, RAC2, RACK1, RAD23B, RAD51AP2, RAP1GAP2, RAP1GDS1, RAP2B, RAPGEF3, RAPGEFL1, RAPH1, RARS2, RASAL2, RASIP1, RASSF10, RASSF6, RASSF9, RB1CC1, RBBP8, RBCK1,
RBFOX2, RBL2, RBM47, RBMS2, RC3H2, RCC2, REPS1, RETREG3, REXO2, RFLNB, RFTN1, RFX2, RGS12, RGS20, RGS3, RHBDD1, RHBDF1, RHCG, RHOBTB2, RHOC, RIMKLB, RIMS2, RIN3, RINL, RIPK2,
RIPK3, RNASE7, RNF128, RNF141, RNF144B, RNF19B, RNF217, RNF41, RNF43, RNLS, RNPS1, RPL10A, RPL12, RPL18, RPL26, RPL3, RPL34, RPL4, RPL5, RPL7A, RPL9, RPS16, RPS20, RPS3, RPS3A,
RPS4X, RPS4Y1, RPS6, RPS6KA1, RPS6KA2, RPS8, RPS9, RPSA2, RRAS, RREB1, RSL24D1, RSPRY1, RTCA, RTKN, RTL10, RTTN, RUNX2, RUVBL1, RWDD4, RXRA, RYK, S100A10, S100A11, S100A14, S100A8,
S100A9, S1PR1, SACK1A, SACK1B, SACK1F, SACK1G, SARAF, SARS1, SARS2, SBF1, SCARB2, SCEL, SCGB1D1, SCNN1A, SDC1, SDC4, SDCBP, SDK2, SEC14L2, SELENOW, SEMA3A, SEMA3C, SEMA3F, SEMA4A, SEMA4B,
SEPTIN10, SERINC1, SERINC2, SERINC5, SERPINA1, SERPINB1, SERPINB13, SERPINB2, SERPINB5, SERPINB8, SERPINE1, SERPINE2, SERPINF1, SESN2, SESN3, SFT2D1, SFTPA2, SFXN2, SGK1, SGMS2, SGSM3, SGTB, SH2D5, SH3BGRL2, SH3BP1,
SH3BP4, SH3GL1, SH3GLB1, SH3GLB2, SH3PXD2A, SH3PXD2B, SH3RF2, SH3TC1, SH3YL1, SHC1, SHKBP1, SHMT1, SHMT2, SIL1, SINHCAF, SIRT5, SLAIN2, SLC14A1, SLC16A13, SLC16A5, SLC1A4, SLC1A5, SLC20A2, SLC22A15, SLC25A1,
SLC25A3, SLC2A9, SLC30A1, SLC30A9, SLC31A2, SLC38A1, SLC38A2, SLC38A5, SLC39A6, SLC43A2, SLC44A1, SLC44A2, SLC67A1, SLC6A9, SLC71A2, SLC75A1, SLC7A1, SLC7A5, SLC8A1, SLC9A1, SLCO2A1, SLCO3A1, SLFN5, SLIT3, SMAD1,
SMAD2, SMAD4, SMAD5, SMARCB1, SMARCD1, SMG6, SMIM15, SMOC1, SMOC2, SMTN, SNAI2, SNN, SNX33, SNX5, SNX9, SOAT2, SOD2, SORL1, SOWAHC, SOX15, SOX2, SOX4, SOX7, SP100, SPARC,
SPART, SPATA18, SPATA31H1, SPATS2, SPCS3, SPECC1, SPINT1, SPINT2, SPNS1, SPTAN1, SPTLC1, SQOR, SREBF1, SREBF2, SRFBP1, SRPX2, SSH1, SSH3, SSNA1, ST14, ST6GAL1, ST6GALNAC2, STAM, STAMBP, STAP2,
STARD4, STAT3, STAT5A, STAT5B, STAT6, STING1, STK11IP, STK17A, STK24, STN1, STOM, STON2, STX17, STX6, STX7, SULT1E1, SUMF2, SUSD6, SV2A, SYK, SYMPK, SYNCRIP, SYNE3, SYT12, TAB2,
TACSTD2, TAF9, TANC1, TANC2, TAOK3, TAPBP, TAPBPL, TATDN3, TAX1BP3, TBC1D10A, TBC1D14, TBC1D2, TBC1D7, TBCB, TBCK, TBL1XR1, TC2N, TCEA1, TCEAL7, TCF12, TCF25, TDRP, TEAD3, TEF, TENM2,
TEP1, TES, TET2, TFCP2L1, TFPI2, TGFA, TGFBI, TGFBR1, TGFBR2, THOC7, THSD4, TIMP3, TINAGL1, TINF2, TIPARP, TJP1, TJP2, TK2, TLCD2, TLCD3A, TLE5, TM7SF3, TM9SF3, TMBIM1, TMBIM6,
TMCC3, TMEM102, TMEM129, TMEM139, TMEM141, TMEM154, TMEM231, TMEM250, TMEM40, TMEM42, TMEM50A, TMEM51, TMEM54, TMOD3, TNFAIP1, TNFAIP3, TNFRSF10B, TNFRSF21, TNFSF10, TNFSF15, TNIP1, TNKS, TNKS2, TNNC1, TNRC18,
TNS4, TOB2, TOM1L1, TOMM20, TP53, TP53I3, TP63, TPBG, TPD52L1, TPM1, TPM4, TPT1, TRAF3IP2, TRAF4, TRAF7, TRAK1, TRAPPC1, TRAPPC13, TREM2, TRIB3, TRIM22, TRIM29, TRIM32, TRIM7, TRIOBP,
TRIP6, TRMT10A, TSC22D3, TSPAN1, TSPAN14, TSPAN31, TSPAN9, TSPO, TSPYL1, TSTD1, TSTD2, TTC29, TTC39B, TTC7A, TTLL12, TUBB6, TUBE1, TUBGCP2, TUSC3, TXN2, TXNDC11, TXNDC17, UBA5, UBAP1, UBE2D3,
UBE2H, UBE2Q2, UBLCP1, UBQLN1, UFSP2, UGCG, UGT1A6, UQCRC2, URM1, USP3, USP32, USP40, USP48, USP53, USP9Y, UTY, VAMP8, VASP, VAT1, VAV2, VLDLR, VPS25, VPS35L, VPS36, VPS37A,
VSIR, VSNL1, VWA1, VWA5A, WARS1, WASF2, WASL, WDFY1, WDFY2, WDR1, WDR11, WDR18, WDR41, WDR5, WDR54, WFDC2, WLS, WNT5B, WNT7A, WTAP, XBP1, XDH, XG, XIAP, XPNPEP1,
XPOT, XPR1, YAP1, YARS1, YBX3, YIF1B, YME1L1, YPEL3, ZBED1, ZBED2, ZBTB38, ZBTB4, ZBTB43, ZBTB7A, ZC3H12A, ZC3H7A, ZC3H7B, ZFAND6, ZFHX3, ZFP36, ZFP36L1, ZFP36L2, ZFYVE9, ZHX2, ZMYND8,
ZNF219, ZNF229, ZNF274, ZNF385A, ZNF410, ZNF436, ZNF486, ZNF501, ZNF502, ZNF506, ZNF516, ZNF518A, ZNF572, ZNF585A, ZNF608, ZNF609, ZNF626, ZNF655, ZNF697, ZNF710, ZNF880, ZSCAN18, ZXDC

Study: GSE48812
